CPC002 PC3 24H-ly 303511-10.0
Homo sapiens, Enrichr library LINCS L1000 Chem Pert

Set type: genes differentially expressed after treatment with a drug or compound
Resource: https://clue.io/

Up-regulated or higher (16):
ADI1, AHCYL2, ALDH9A1, ALDOA, ANGEL2, AURKA, CLEC1B, CRISP1, LSM14A, MARS1, PRKX, QKI, RAC2, ZNF839, ZNRF4, ZRSR2

Down-regulated or lower (14):
ACSBG1 ADM AKT1 C6orf62 CACNB1 CCL5 CDKN2D CLCNKB DPYSL4 EHMT1 EID1 SHC1 SLC5A6 SNX6
